# ZC3H12A

Organism: Homo sapiens
Source: Harmonizome dataset CM4AI KOLF21J CRISPRi Gene Perturbation Atlas
Set type: gene perturbation
Association: gene-gene perturbation associations by differential expression of gene A following perturbation of gene B
Measurement: gene expression by RNA-seq

zinc finger CCCH-type containing 12A. ZC3H12A is an MCP1 (CCL2; MIM 158105)-induced protein that acts as a transcriptional activator and causes cell death of cardiomyocytes, possibly via induction of genes associated with apoptosis.[supplied by OMIM, Mar 2008] (NCBI Entrez Gene Database, 80149)

Increased expression (256):
PPEF2 GUCA1C SOX18 TNFSF15 SLC25A45 APLN FETUB LILRB4 ASB18 ASB17 TNFSF13 GYPB PKP1 TRIM15 GPR6 TPBGL XPNPEP2 LAPTM5 SELPLG ALB ZSCAN5B COLEC10 CTRC NPPB CELF3
CA1 CACNG1 TDRD9 ARSH RNASE6 BTBD19 ZC2HC1B PSD2 ABRA AREG AMPD1 NPC1L1 GPD1 NR4A3 FAM9C TDO2 C9orf152 FSCN2 OCM2 SPINK14 RNF5 FAM216B SLC37A2 GALR2 SPACA5
ABCA4 SGK2 ZNF475 ZAR1 OPRM1 VN1R2 SPEM1 C10orf53 SPATA25 SELL KHDC1L MRC2 SLC22A8 UGT2A1 C3AR1 GBP2 PPIAL4H FAM246C LOC124903372 TMA7B RHEX EZHIP TENT5D H2BC3 CCDC198
CCN3 OTOF ASIC5 LRRC72 CD79A OLAH OR7C1 IGBP1C MAGEB3 MTNR1B OAS2 ACTL10 DNMT3L OR2A25 RAET1G MSX2 NPIPB9 FGFBP2 OOSP1 PRR4 TCF23 NPFF CFAP45 TBX5 TBX3
TPTE OVOL3 SCRT1 USH1G MAGEC3 TDRD10 DCT HIGD2B PROK1 AMIGO1 NOG NIM1K CYP2D6 GFI1B GPRC6A ITGBL1 GAL3ST2 LAMB3 FSHR SOSTDC1 NACA2 ZNF366 IL19 ISL2 WFDC9
GOLGA6D HAVCR1 BPIFB1 SH2D1B SLC11A1 AKR7A3 KLF2 LHX3 DRD5 C2orf66 AICDA PTGIR TNR SAMD5 FOXE1 UTS2R GBX2 ETV3L PATE1 CYP2C19 UBQLNL APOL3 SYTL4 ADRA1B ZPLD1
CDH17 MSANTD1 OR52N4 ANGPTL5 PLA2G1B CEACAM21 OXER1 TPTE2 PHOX2A SRD5A2 BTG4 C10orf120 UTS2B ZP2 TEX26 KRT15 GJC2 CHIT1 PRSS55 RPRM HSD17B13 CTSF TBC1D26 CD200R1 NT5DC4
SLITRK1 C7orf33 DPF2 TXNRD2 KLF5 NLRP7 SLC37A3 ZNF747 ZDHHC20 FBXO31 CD164 ANLN SPDYE2 ZBTB12 KREMEN2 RPS8 EFNA1 TMEM61 LIN7C NLE1 NAPG KLHDC8B RHOT1 RNF182 DCAF7
SLC25A10 SWI5 TRAPPC2L SLC25A1 LRRC26 RUSC2 SRD5A1 ZNF98 LGALS4 NEDD4 VTCN1 ZIM3 SAMD15 JMJD7 TRIM58 BRMS1 OSBPL1A NXPH4 ZBTB21 ESCO1 VPS26C IGSF1 UBE2M SRSF11 R3HDM2
PNMA8C CUL5 DCX DCLRE1B NSFL1C CPNE4 DOC2A ZNF483 ROBO2 SERTM1 LOXL4 LRRTM1 PCDHA1 DRD3 MATN1 HAGH ARC TNNI3 DPP7 MAP3K10 PRTFDC1 CCDC191 PRR13 GCNT7 SOCS7
DMAC2 FERMT1 WASHC2C GIPC1 FCF1 GTF2F1

Decreased expression (137):
- SPATC1 (spermatogenesis and centriole associated 1)
- APOBEC3H (apolipoprotein B mRNA editing enzyme catalytic subunit 3H)
- PARP10 (poly(ADP-ribose) polymerase family member 10)
- TLR2 (toll like receptor 2)
- SMIM41 (small integral membrane protein 41)
- SMIM36 (small integral membrane protein 36)
- LORICRIN (loricrin cornified envelope precursor protein)
- PTGER2 (prostaglandin E receptor 2)
- BHLHE40 (basic helix-loop-helix family member e40)
- RSPH14 (radial spoke head 14 homolog)
- TTPA (alpha tocopherol transfer protein)
- TICAM1 (TIR domain containing adaptor molecule 1)
- CDCP2 (CUB domain containing protein 2)
- PSORS1C1 (psoriasis susceptibility 1 candidate 1)
- LGSN (lengsin, lens protein with glutamine synthetase domain)
- TIE1 (tyrosine kinase with immunoglobulin like and EGF like domains 1)
- NDP (norrin cystine knot growth factor NDP)
- XKRX (XK related X-linked)
- ZMYND15 (zinc finger MYND-type containing 15)
- HSPA1L (heat shock protein family A (Hsp70) member 1 like)
- CAMK2A (calcium/calmodulin dependent protein kinase II alpha)
- MINAR2 (membrane integral NOTCH2 associated receptor 2)
- SLC4A9 (solute carrier family 4 member 9)
- ADAM32 (ADAM metallopeptidase domain 32)
- ABCC9 (ATP binding cassette subfamily C member 9)
- SCNN1G (sodium channel epithelial 1 subunit gamma)
- ANKRD42-DT (ANKRD42 divergent transcript)
- STRIT1 (small transmembrane regulator of ion transport 1)
- KCNA7 (potassium voltage-gated channel subfamily A member 7)
- SPMIP10 (sperm microtubule inner protein 10)
- ISM2 (isthmin 2)
- PDCD1 (programmed cell death 1)
- CXCL2 (C-X-C motif chemokine ligand 2)
- C2CD4B (C2 calcium dependent domain containing 4B)
- DEUP1 (deuterosome assembly protein 1)
- KDM2A (lysine demethylase 2A)
- TMEM272 (transmembrane protein 272)
- CSP2 (CS pseudogene 2)
- OR2A7 (olfactory receptor family 2 subfamily A member 7)
- PKHD1L1 (PKHD1 like 1)
- ATP6V0A2 (ATPase H+ transporting V0 subunit a2)
- ZNF658 (zinc finger protein 658)
- SEC22B (SEC22 homolog B, vesicle trafficking protein)
- DNAAF4 (dynein axonemal assembly factor 4)
- PRSS35 (serine protease 35)
- IFT46 (intraflagellar transport 46)
- C8orf34 (chromosome 8 open reading frame 34)
- ZDHHC15 (zDHHC palmitoyltransferase 15)
- ZFAND3 (zinc finger AN1-type containing 3)
- DERL1 (derlin 1)
- EIF2B5 (eukaryotic translation initiation factor 2B subunit epsilon)
- IKZF3 (IKAROS family zinc finger 3)
- SASH1 (SAM and SH3 domain containing 1)
- ZDHHC12 (zDHHC palmitoyltransferase 12)
- MTMR12 (myotubularin related protein 12)
- TCTA (T cell leukemia translocation altered)
- FURIN (furin, paired basic amino acid cleaving enzyme)
- EHBP1 (EH domain binding protein 1)
- CEACAM19 (CEA cell adhesion molecule 19)
- NCKAP5L (NCK associated protein 5 like)
- C5orf58 (chromosome 5 open reading frame 58)
- CFAP54 (cilia and flagella associated protein 54)
- ZNF445 (zinc finger protein 445)
- ZBTB34 (zinc finger and BTB domain containing 34)
- RRP1B (ribosomal RNA processing 1B)
- CNIH4 (cornichon family member 4)
- PDLIM3 (PDZ and LIM domain 3)
- ERAS (ES cell expressed Ras)
- IRF4 (interferon regulatory factor 4)
- PAG1 (phosphoprotein membrane anchor with glycosphingolipid microdomains 1)
- USP14 (ubiquitin specific peptidase 14)
- ZNF615 (zinc finger protein 615)
- RUNX1 (RUNX family transcription factor 1)
- SLC30A9 (solute carrier family 30 member 9)
- MPZ (myelin protein zero)
- MIPOL1 (mirror-image polydactyly 1)
- SIRAL2 (SIR2 antiphage like 2)
- SLC38A1 (solute carrier family 38 member 1)
- SCARA3 (scavenger receptor class A member 3)
- IFT52 (intraflagellar transport 52)
- CHMP1A (charged multivesicular body protein 1A)
- SH3BP5 (SH3 domain binding protein 5)
- FZD7 (frizzled class receptor 7)
- AQP3 (aquaporin 3 (Gill blood group))
- LIMS1 (LIM zinc finger domain containing 1)
- ALDH1A2 (aldehyde dehydrogenase 1 family member A2)
- TXNRD3 (thioredoxin reductase 3)
- TRABD2B (TraB domain containing 2B)
- NDUFA9 (NADH:ubiquinone oxidoreductase subunit A9)
- TMEM151A (transmembrane protein 151A)
- ABCC4 (ATP binding cassette subfamily C member 4 (PEL blood group))
- ASPG (asparaginase)
- ASB14 (ankyrin repeat and SOCS box containing 14)
- RANBP10 (RAN binding protein 10)
- SLC71A1 (solute carrier family 71 member 1)
- ABCC10 (ATP binding cassette subfamily C member 10)
- SSTR2 (somatostatin receptor 2)
- CMTR1 (cap methyltransferase 1)
- SATL1 (spermidine/spermine N1-acetyl transferase like 1)
- SRRM1 (serine and arginine repetitive matrix 1)
- PDS5A (PDS5 cohesin associated factor A)
- ZDHHC24 (zDHHC palmitoyltransferase 24)
- ANO3 (anoctamin 3)
- PDCL (phosducin like)
- LOXL3 (lysyl oxidase like 3)
- DEK (DEK proto-oncogene)
- TNPO3 (transportin 3)
- PAQR9 (progestin and adipoQ receptor family member 9)
- BCL11A (BCL11 transcription factor A)
- FCGBP (Fc gamma binding protein)
- RAF1 (Raf-1 proto-oncogene, serine/threonine kinase)
- PLPPR4 (phospholipid phosphatase related 4)
- PIEZO2 (piezo type mechanosensitive ion channel component 2)
- IMPACT (impact RWD domain protein)
- SMIM3 (small integral membrane protein 3)
- TMEM69 (transmembrane protein 69)
- RDH11 (retinol dehydrogenase 11)
- RSPH9 (radial spoke head component 9)
- TXNDC12 (thioredoxin domain containing 12)
- KIF2C (kinesin family member 2C)
- ZNF195 (zinc finger protein 195)
- GCN1 (GCN1 activator of EIF2AK4)
- RPA1 (replication protein A1)
- UFD1 (ubiquitin recognition factor in ER associated degradation 1)
- TPM1 (tropomyosin 1)
- EID2 (EP300 interacting inhibitor of differentiation 2)
- ARRDC1 (arrestin domain containing 1)
- IGSF21 (immunoglobin superfamily member 21)
- ANTXR1 (ANTXR cell adhesion molecule 1)
- ZNF765 (zinc finger protein 765)
- TANK (TRAF family member associated NFKB activator)
- ANKRD44 (ankyrin repeat domain 44)
- VILL (villin like)
- TTLL9 (tubulin tyrosine ligase like 9)
- LRRC17 (leucine rich repeat containing 17)
- CLHC1 (clathrin heavy chain linker domain containing 1)
- MPHOSPH6 (M-phase phosphoprotein 6)
